Organism: Mus musculus
Source: PTMsigDB
Category: sites that change under a treatment, curated by PhosphoSitePlus

Proteins with sites that go up (13):
- Raf1 (Raf1 proto-oncogene, serine/threonine kinase): S259 up; S338 up; PMID 8349614, 11997508, 10205168, 11259591
- Pdgfrb (platelet derived growth factor receptor, beta polypeptide): Y750 up; Y856 up; Y770 up; Y578 up; Y1020 up; PMID 14966296, 18515860, 2479827, 11281646, 17428749, 17018529
- Mapk1 (mitogen-activated protein kinase 1): T183 up; Y185 up; PMID 11296227, 12604616, 19217431, 10998418, 17219406, 17428749 and 2 more
- Stat3 (signal transducer and activator of transcription 3): S727 up; PMID 11278353, 22027198
- Plcg1 (phospholipase C, gamma 1): Y783 up; Y1253 up; PMID 15764700, 19217431, 18515860
- Shc1 (src homology 2 domain-containing transforming protein C1): Y349 up; Y350 up; Y423 up; PMID 11074000, 18515860
- Akt1 (Akt serine/threonine kinase 1): S473 up; T308 up; PMID 12637511, 16962653, 17052453, 11145615, 11259591, 11274386 and 7 more
- Mapk3 (mitogen-activated protein kinase 3): T203 up; Y205 up; PMID 11296227, 14522827, 12604616, 19217431, 17219406, 17428749 and 1 more
- Gsk3b (glycogen synthase kinase 3 beta): S9 up; PMID 17052453, 11884598, 19897488
- Rps6kb1 (ribosomal protein S6 kinase B1): T412 up; PMID 17052453, 19897488
- Prkcd (protein kinase C, delta): Y311 up; Y155 up; Y187 up; PMID 18387943, 18515860, 10945993, 10783308, 8824297
- Src (src proto-oncogene, non-receptor tyrosine kinase): Y424 up; PMID 18387943, 17018529, 17219406
- Ptpn11 (protein tyrosine phosphatase, non-receptor type 11): Y546 up; Y584 up; PMID 12923167, 18515860

Signature: PDGF
